CRCGN008_HEPG2_24H:G01
Homo sapiens, Harmonizome dataset Carcinogenome Chemical Perturbation Carcinogenicity Signatures

tetracycline 40.2 um perturbation at 24 h in HEPG2 (Carcinogenome)

Set type: small molecule perturbation
Association: gene-small molecule perturbation associations by differential expression of gene following small molecule perturbation
Measurement: gene expression by L1000 assay

Increased expression (136):
- TRIB3 (tribbles pseudokinase 3)
- DDIT4 (DNA damage inducible transcript 4)
- INPP1 (inositol polyphosphate-1-phosphatase)
- CNPY3 (canopy FGF signaling regulator 3)
- EIF4EBP1 (eukaryotic translation initiation factor 4E binding protein 1)
- UBQLN2 (ubiquilin 2)
- ABCC5 (ATP binding cassette subfamily C member 5)
- PCK2 (phosphoenolpyruvate carboxykinase 2, mitochondrial)
- MTHFD2 (methylenetetrahydrofolate dehydrogenase (NADP+ dependent) 2, methenyltetrahydrofolate cyclohydrolase)
- AXIN1 (axin 1)
- E2F2 (E2F transcription factor 2)
- GNAI1 (G protein subunit alpha i1)
- DYRK3 (dual specificity tyrosine phosphorylation regulated kinase 3)
- ZBTB35 (zinc finger and BTB domain containing 35)
- BZW2 (basic leucine zipper and W2 domains 2)
- NMU (neuromedin U)
- PPP2R5E (protein phosphatase 2 regulatory subunit B'epsilon)
- MLLT11 (MLLT11 transcription factor 7 cofactor)
- MYC (MYC proto-oncogene, bHLH transcription factor)
- NOSIP (nitric oxide synthase interacting protein)
- MAPKAPK2 (MAPK activated protein kinase 2)
- CCP110 (centriolar coiled-coil protein 110)
- PRR15L (proline rich 15 like)
- EVL (Enah/Vasp-like)
- AARS1 (alanyl-tRNA synthetase 1)
- MAP7 (microtubule associated protein 7)
- ARHGEF2 (Rho/Rac guanine nucleotide exchange factor 2)
- TXNL4B (thioredoxin like 4B)
- RFNG (RFNG O-fucosylpeptide 3-beta-N-acetylglucosaminyltransferase)
- H2BC12 (H2B clustered histone 12)
- CCL2 (C-C motif chemokine ligand 2)
- PHGDH (phosphoglycerate dehydrogenase)
- FOS (Fos proto-oncogene, AP-1 transcription factor subunit)
- HERPUD1 (homocysteine inducible ER protein with ubiquitin like domain 1)
- FZD7 (frizzled class receptor 7)
- DRAP1 (DR1 associated protein 1)
- TXNRD1 (thioredoxin reductase 1)
- RBM15B (RNA binding motif protein 15B)
- TARS1 (threonyl-tRNA synthetase 1)
- CLPX (caseinolytic mitochondrial matrix peptidase chaperone subunit X)
- PLSCR1 (phospholipid scramblase 1)
- TSC22D3 (TSC22 domain family member 3)
- YIPF3 (Yip1 domain family member 3)
- GPATCH8 (G-patch domain containing 8)
- CDPF1 (cysteine rich DPF motif domain containing 1)
- SLC1A5 (solute carrier family 1 member 5)
- MRPS10 (mitochondrial ribosomal protein S10)
- RGS2 (regulator of G protein signaling 2)
- TJAP1 (tight junction associated protein 1)
- TNIP1 (TNFAIP3 interacting protein 1)
- GTPBP2 (GTP binding protein 2)
- GARS1 (glycyl-tRNA synthetase 1)
- TES (testin LIM domain protein)
- SNX6 (sorting nexin 6)
- GFPT1 (glutamine--fructose-6-phosphate transaminase 1)
- ZMIZ1 (zinc finger MIZ-type containing 1)
- MBTPS1 (membrane bound transcription factor peptidase, site 1)
- TGFBR2 (transforming growth factor beta receptor 2)
- TBXA2R (thromboxane A2 receptor)
- ZFP36 (ZFP36 zinc finger CCCH-type)
- ACAP2 (ArfGAP with coiled-coil, ankyrin repeat and PH domains 2)
- ABL1 (ABL proto-oncogene 1, non-receptor tyrosine kinase)
- TBL1XR1 (TBL1X/Y related 1)
- RSPH10B2 (radial spoke head 10 homolog B2)
- ADGRG1 (adhesion G protein-coupled receptor G1)
- YARS1 (tyrosyl-tRNA synthetase 1)
- ARHGAP5 (Rho GTPase activating protein 5)
- ARID4B (AT-rich interaction domain 4B)
- UFM1 (ubiquitin fold modifier 1)
- SHC1 (SHC adaptor protein 1)
- CHIC2 (cysteine rich hydrophobic domain 2)
- ASNS (asparagine synthetase (glutamine-hydrolyzing))
- NARS1 (asparaginyl-tRNA synthetase 1)
- CD2AP (CD2 associated protein)
- ENG (endoglin)
- PTPN12 (protein tyrosine phosphatase non-receptor type 12)
- SGPP1 (sphingosine-1-phosphate phosphatase 1)
- GAREM1 (GRB2 associated regulator of MAPK1 subtype 1)
- CEBPG (CCAAT enhancer binding protein gamma)
- CD55 (CD55 molecule (Cromer blood group))
- RAP1GAP2 (RAP1 GTPase activating protein 2)
- SPATA20 (spermatogenesis associated 20)
- DSG2 (desmoglein 2)
- SLC75A1 (solute carrier family 75 member 1)
- UCKL1 (uridine-cytidine kinase 1 like 1)
- FOSL1 (FOS like 1, AP-1 transcription factor subunit)
- UBR2 (ubiquitin protein ligase E3 component n-recognin 2)
- YTHDF1 (YTH N6-methyladenosine RNA binding protein F1)
- XPOT (exportin for tRNA)
- EXOC5 (exocyst complex component 5)
- LYPLA1-TCEA1 (LYPLA1-TCEA1 readthrough)
- PROSER1 (proline and serine rich 1)
- PARP2 (poly(ADP-ribose) polymerase 2)
- HYOU1 (hypoxia up-regulated 1)
- CRTC3 (CREB regulated transcription coactivator 3)
- MRPL42 (mitochondrial ribosomal protein L42)
- EZH2 (enhancer of zeste 2 polycomb repressive complex 2 subunit)
- KPNA4 (karyopherin subunit alpha 4)
- SEPTIN10 (septin 10)
- CCDC68 (coiled-coil domain containing 68)
- ACOT9 (acyl-CoA thioesterase 9)
- ANO1 (anoctamin 1)
- UGDH (UDP-glucose 6-dehydrogenase)
- MAPK13 (mitogen-activated protein kinase 13)
- SQOR (sulfide quinone oxidoreductase)
- TMEM267 (transmembrane protein 267)
- NADSYN1 (NAD synthetase 1)
- H2AC6 (H2A clustered histone 6)
- TRAF5 (TNF receptor associated factor 5)
- AKTIP (AKT interacting protein)
- SNW1 (SNW domain containing 1)
- TLR4 (toll like receptor 4)
- WAC (WW domain containing adaptor with coiled-coil)
- ARAF (A-Raf proto-oncogene, serine/threonine kinase)
- NFASC (neurofascin)
- IL4R (interleukin 4 receptor)
- BYSL (bystin like)
- FNDC3A (fibronectin type III domain containing 3A)
- PARP6 (poly(ADP-ribose) polymerase family member 6)
- SHMT2 (serine hydroxymethyltransferase 2)
- ITPRID2 (ITPR interacting domain containing 2)
- SPAG1 (sperm associated antigen 1)
- LPGAT1 (lysophosphatidylglycerol acyltransferase 1)
- VAT1 (vesicle amine transport 1)
- PDGFA (platelet derived growth factor subunit A)
- IFRD1 (interferon related developmental regulator 1)
- NPDC1 (neural proliferation, differentiation and control 1)
- MCCC1 (methylcrotonyl-CoA carboxylase subunit 1)
- MMADHC (metabolism of cobalamin associated D)
- LSG1 (large 60S subunit nuclear export GTPase 1)
- BUD31 (BUD31 spliceosome associated protein)
- DCLRE1C (DNA cross-link repair 1C)
- APBB2 (amyloid beta precursor protein binding family B member 2)
- PSMB8 (proteasome 20S subunit beta 8)
- ZNHIT6 (zinc finger HIT-type containing 6)
- BICRAL (BICRA like chromatin remodeling complex associated protein)

Decreased expression (161):
TCTN1, ALDOC, PSRC1, CDC20, SOAT2, FDFT1, HMGCR, SUV39H1, BUB1B, HMGCS1, CCNB1, CDK1, STMN1, CD320, POLE2, MELK, B4GAT1, HSD17B11, PLK1, IARS2, RFC2, MRPS16, LRPAP1, CCNB2, PGAM4,
DNAJA3, CDC25B, FASTKD5, AURKB, CCNA2, BIRC5, PDZD2, YKT6, GNAS, ASF1B, P4HA2, ALDH7A1, PEG10, DERA, ACAA1, MYBL2, MSMO1, S100A4, HADH, NAP1L4, ZW10, PAFAH1B3, LSM6, DTYMK, DDB2,
TMEM97, ICAM3, CCNF, PGM1, SCGB1D1, AMDHD2, MRPL17, PPP3CB, PLEKHJ1, PPY, CHEK2, CNIH3, OXA1L, MCAT, CRELD2, DNAJC9, HSPA1A, SPDEF, COPS7A, PLCB3, LRIG1, CARD8, TMEM134, NDUFAF3, NDUFB3,
HAT1, SLC1A4, PXMP4, P4HA1, NUCB2, TEDC2, ELOVL2, FHL2, DCK, NRIP1, MIS18A, FBXO5, ISOC1, MLEC, SLC25A14, TROAP, HMOX1, TRAIP, NDUFA7, TK1, ZNF83, NLRP2B, POLR2L, POLR1A, MVD,
UBE2C, TUBA1C, TMA7, EIF4EBP2, NUP93, ZDHHC6, SHCBP1, LBR, TUBA1B, TOP2A, NDUFB6, GJA1, AURKA, NDUFA1, GINS1, NUP43, NUP85, RAB4B, PECR, FANCG, PTTG1, ERCC6L, PYCR3, HNMT, TBC1D10C,
PANK4, ZNF274, MDH1, MAP9, CYP51A1, FEN1, FIRRM, SNRNP25, ITPKB, AP4M1, SPDL1, CSTPP1, FUCA1, TM7SF2, B3GAT3, LRRC20, UQCR10, IDH1, GCAT, HOXB13, SCD, POLA2, SDHB, ARHGEF6, PSMG1,
RBM6, UBL5, BNIP3, KIF4A, SRSF7, TSPAN31, EMC3, BEAN1, PGRMC1, LSM3, RMI1
